Set: BD-96-HO33_0.1uM
Species: Homo sapiens
Database: Harmonizome dataset NIBR DRUG-seq U2OS MoA Box Gene Expression Profiles
Description: Dose=0.1uM, 3-(4-Chloro-benzenesulfonyl)-1-(3,4-dimethyl-phenyl)-imidazolidine-2,4-dione, Known Chymase inhibitor targeting CMA1 (Novartis, 10407325)
Link: https://pubchem.ncbi.nlm.nih.gov/compound/10407325
Set type: drug perturbation
Association: gene-drug perturbation associations by differential expression of gene following drug perturbation
Measurement: gene expression by RNA-seq

Increased expression (50):
- CDPF1 (cysteine rich DPF motif domain containing 1)
- C6orf58 (chromosome 6 open reading frame 58)
- BBC3 (BCL2 binding component 3)
- CCND2 (cyclin D2)
- CYP4F2 (cytochrome P450 family 4 subfamily F member 2)
- SERTAD1 (SERTA domain containing 1)
- MIMS2 (mitochondrial inner membrane structural 2)
- TPD52L2 (TPD52 like 2)
- ASGR1 (asialoglycoprotein receptor 1)
- HRNR (hornerin)
- GLRX (glutaredoxin)
- RHBDF2 (rhomboid 5 homolog 2)
- ORAI3 (ORAI calcium release-activated calcium modulator 3)
- KRT18 (keratin 18)
- GDF15 (growth differentiation factor 15)
- SYTL3 (synaptotagmin like 3)
- RBP1 (retinol binding protein 1)
- CCL4 (C-C motif chemokine ligand 4)
- SERF2 (small EDRK-rich factor 2)
- PROX1 (prospero homeobox 1)
- BAX (BCL2 associated X, apoptosis regulator)
- CATSPER1 (cation channel sperm associated 1)
- PTRH1 (peptidyl-tRNA hydrolase 1 homolog)
- ADPRH (ADP-ribosylarginine hydrolase)
- RPL26L1 (ribosomal protein L26 like 1)
- BCL2L1 (BCL2 like 1)
- KRTAP2-3 (keratin associated protein 2-3)
- HEBP2 (heme binding protein 2)
- PDZD7 (PDZ domain containing 7)
- PHLDA3 (pleckstrin homology like domain family A member 3)
- SLC2A3 (solute carrier family 2 member 3)
- TRIB3 (tribbles pseudokinase 3)
- PLXNA2 (plexin A2)
- SPATA20 (spermatogenesis associated 20)
- TMEM219 (transmembrane protein 219)
- S100A6 (S100 calcium binding protein A6)
- SUGCT (succinyl-CoA:glutarate-CoA transferase)
- EPHA2 (EPH receptor A2)
- SESN3 (sestrin 3)
- MFAP5 (microfibril associated protein 5)
- RPL3L (ribosomal protein L3 like)
- MAPK10 (mitogen-activated protein kinase 10)
- ZMAT3 (zinc finger matrin-type 3)
- FRG2 (FSHD region gene 2)
- ICAM3 (intercellular adhesion molecule 3)
- FARS2 (phenylalanyl-tRNA synthetase 2, mitochondrial)
- SSBP4 (single stranded DNA binding protein 4)
- SIX1 (SIX homeobox 1)
- RPS2 (ribosomal protein S2)
- SDC4 (syndecan 4)

Decreased expression (1594):
LSM14A, ABI2, AATF, SRSF4, NOL9, MSI2, BIRC5, SMAD6, HMGB3, RRP1B, MAGED1, MCM3, MXRA8, LYPD1, WDR25, HSPA1A, SLC19A1, DHRS2, BLMH, HDAC11, POLE3, PLCXD1, YME1L1, FASTKD5, STAT6,
TXNL4B, FANCD2, SLC2A8, UGDH, CACYBP, PRDX1, GFM2, ITFG2, IPO5, GNB5, CHURC1-FNTB, NREP, PLAGL2, ALDH18A1, OSBPL5, OAF, HNRNPLL, SEZ6L2, PARP2, TMEM69, ESCO2, RRM2, RAB2A, TPM3, TRIP13,
RAB3B, RBM3, PAFAH1B1, NHSL2, FSTL1, MBTPS1, DCTN4, WDR45B, HNRNPU, POMT2, XPO1, PSME4, PPFIA1, ZMYM3, RNPS1, TEX10, LMNB2, TPM1, SERBP1, INAFM1, GNAI3, GINS1, ASDURF, CFAP20, PHAX,
DPAGT1, HSP90AA1, SNX2, HMGCL, LPCAT4, TUBB, TMEM185B, NOTCH2NLC, ANP32B, PSMD11, SCD, MSTO1, PTRH2, MARK4, MORF4L2, CCDC12, WASHC5, MAPK8, MYO10, MZF1, G3BP2, YTHDF3, PSMD8, DNASE1, ID1,
ATMIN, SMPD1, RNF121, HIF1A, HSP90AB1, TOP2A, PDHX, NUMB, SLC20A1, RAB26, ZNF106, GINM1, SARS2, COL18A1, ILF2, MFF, SRPX2, HNRNPD, STARD8, CALM2, GOLGA4, XPO7, MAGEA1, CERK, NCAPD2,
ACKR3, TERF2IP, TEAD3, SAP130, GALNT17, TOMM70, SLC35B2, UBAP2L, CEP78, MACF1, BAZ1B, PGK1, ADNP2, CLOCK, ORAI1, SAE1, AMFR, SUMO2, BAK1, FOXK1, MCM8, MKRN2, KIAA0319L, PRC1, SDHD,
DTL, INPP5F, RACGAP1, AAGAB, GANAB, SLC5A6, YTHDF1, SPC25, ELAVL1, WDR76, ERH, NANOS3, ALDH3A2, FEN1, ZNF263, RTCB, FAM47E-STBD1, NUDT15, ATAD2, AAR2, ZCCHC17, HDGF, CRABP2, IER5L, COQ10B,
SELENOK, QKI, NAA50, ORC3, CHRAC1, KIF20A, HMGXB4, SBDS, KANK2, TRNAU1AP, CSE1L, SIN3A, NAP1L4, IVNS1ABP, PTMA, FTSJ3, GPSM2, TIMM17A, CISD2, C11orf96, GSPT1, USP1, EPB41L5, GOLGA7, HTATSF1,
E2F1, EFTUD2, STAT5B, VDAC1, CPTP, SNRPA1, MN1, MAFK, DAG1, PCGF1, ESYT2, HNRNPH1, SIRAL2, FAF2, TP53BP2, CCDC34, TEDC2, NUBP2, MGST1, SF3B1, AP4M1, KIF11, PRMT6, DPF2, CENPM,
NCBP1, LSM8, SERPINE2, SLC20A2, PLK1, CCT2, MPPE1, NCKIPSD, PRPF4, CHSY1, CENPH, RTKN2, ATP5F1B, PIP4K2C, FZD2, NSMCE3, SENP1, STMN1, TCEAL4, SIPA1, VPS51, KLF3, XRCC6, FUNDC2, CWC15,
CXXC5, RCL1, WDR4, NAGA, DNAJA1, ERC2, TMEM9B, GNA13, ZC3H18, CLNS1A, MED30, CCNK, CCDC3, JMJD4, ACTG1, TGFBRAP1, IFRD1, BCAP29, CDCA8, ACP2, ID3, ADGRA3, MFHAS1, COX17, KCNH2,
ARPC1A, NOLC1, YPEL5, FLCN, CD46, KIF2A, UBE2C, VAPB, ALG1, ATP9B, EFR3A, ARID1A, FBXL15, PDXK, MYOM2, API5, UBAC2, DIS3L, RNF115, CYCS, ZNF7, PPP2R5B, MALT1, RPAIN, SCGB1D1,
PCF11, GNB1, KLF6, SMG7, DNAL1, SPECC1, SMG1, ACYP1, VKORC1, PFKFB4, PTPN11, ANKRD10, ATP5MC1, POLR2H, IDH3B, ZNF473, RAB7B, LAPTM4B, TUBG1, MRPL37, CANX, SH3PXD2B, BAG1, FUNDC1, ACADS,
CBFB, AARS2, VPS37C, HJURP, SFRP1, NUP62, DNLZ, PACSIN2, DHRS7B, HNRNPA2B1, C17orf58, DDX60L, CDKN1B, PGRMC2, OSBPL2, ZBTB5, NDUFS1, MED10, ACACA, CDK2, USP14, NDUFS2, THEM4, EMP3, RAI14,
HDAC1, UBE2I, CTSB, MTHFSD, COQ10A, SLK, TMEM79, KNSTRN, CDC6, C5orf24, EHMT1, NOP56, SEC63, BRI3BP, ZMYM4, ELOVL6, MAD2L1, DNAJC5, LSM10, CLIP3, KPNA2, PEX11B, EIF3I, CDC50A, PFDN1,
TWSG1, VPS52, HIRIP3, NFKBIB, IQCB1, RNF213, CC2D2A, PREB, MTMR3, YIPF1, MYO19, PDS5B, INIP, MLLT6, CYB5B, CBX8, TSPAN3, PKN1, SLC35E2B, BAIAP2L1, NCAM1, SOAT2, KTN1, MRPL55, ALCAM,
ZNF345, SREBF1, HCFC1, RAB21, FKBPL, RFXANK, TMEM106B, EFNA4, PRELID1, BLM, LANCL2, SPNS1, PHF1, MCM10, UNC93B1, SFXN2, ERG28, MCM7, TTLL12, CEP85, SEMA4D, RPIA, TAF12, RMND1, PPP2R1B,
SLC16A1, TRAPPC10, CTSL, BMS1, NUSAP1, AP2A1, UNG, CDC123, ERP44, DENR, TPI1, MTOR, OTUD3, PARN, C8orf33, OXSR1, SF3B6, HNRNPM, ZNF627, TRAFD1, SYS1, DNAJC30, RBM22, TTC23, STX6,
KIF22, PAFAH1B2, HSPA5, VMA12, MRPL49, EPB41L3, BUB3, AAMP, TIMM13, PSMB5, ZNF446, ZFYVE21, EME1, SLC44A2, ZNF205, RRP36, CALR, WRAP53, PRNP, POMGNT2, SKA1, BCL11A, LZIC, ZC3H15, MED9,
VPS35L, ENOPH1, SEC23A, GLOD4, STIMATE, ADD1, EDN2, ST13, TRA2B, USP40, EXOSC2, TAF4, EEPD1, SLC25A15, LMAN2L, MAPKAPK5, ANKS6, NCAPH, TOPBP1, ZNF207, POLR3C, KIF2C, ATF7, NKIRAS2, NEU3,
SEPHS2, MRPL30, MAPRE1, TLK2, GTPBP4, HILPDA, RTF2, SF3B2, PHLDA1, PSPC1, RPAP3, HDGFL2, CCDC167, UBAC1, SUMO4, MEF2D, TALDO1, DHCR7, ANKIB1, RBM5, JMJD6, VAPA, CERS4, PLEKHG4, RARS2,
PTPRF, SP2, EML3, FAM120A, PRIM2, CCNC, XPNPEP3, ITGB1BP1, SPARC, RAB3IL1, IGF2BP2, MYH9, USP32, SLC25A32, FAM168B, HNRNPUL2, HMGA2, CDCA7L, FERMT2, TUT4, DBT, MLLT10, GPBP1L1, TMCC2, KDM2B,
TMED10, CAPN2, SOCS1, RAN, PRPF19, DNMT3A, CNDP2, UBB, CLSTN1, FARSB, KAT5, MRPL44, TECR, SLC38A2, HSDL1, HAUS8, MANF, GTF2F2, ELOVL1, SERPINB1, RNF2, NMU, PSMC3IP, NVL, MOGAT1,
LAMTOR3, KIF4A, GMPPB, CNOT2, HEMK1, SLC35A5, SPACA6, HSPBP1, ENTR1, EIF3B, PCBP1, SLC71A2, SNRNP40, NIPSNAP3A, SNRPA, CBX3, MED6, ZMAT2, PTK7, C1orf52, RTL8B, DUSP2, EPS15, SRSF9, SLC25A21,
ACTR3, C6orf62, CCDC71, ADIPOR2, POP7, ZNF549, SPAG5, HOXC13, TMEM165, EXO5, SGCE, DERPC, SRFBP1, KPNB1, HNRNPDL, KCNH8, PPP5C, FHOD1, PKNOX1, ANAPC15, SBNO2, FNDC3B, RABEP1, HDLBP, TAOK1,
NLN, CTPS1, FNDC4, DPCD, IDH1, ZKSCAN2, TELO2, SRBD1, SRSF3, OLA1, CPOX, P4HA2, ORC4, PRICKLE3, APBB1, TIFA, MCM4, DLGAP5, TWNK, AGPAT5, TROAP, MAGEF1, BCLAF1, DHX35, ARPC2,
CLCN3, ZNF707, APMAP, EFCAB14, ZNF770, RANBP3, SLC35E1, RCOR3, ELMO2, FDFT1, C12orf75, ZBTB34, POMZP3, RALGAPB, AURKB, ZNF480, VAMP8, PDE10A, PRPF40B, SEMA4C, COTL1, GANC, LAMP2, ABCF1, CHERP,
SCHIP1, LARP4B, RPN1, VASH1, KCTD6, KIF18B, LIN7C, MARCKSL1, TOR1AIP1, DDX3X, ZNF239, UTP14A, PSMC3, CDK5RAP3, PDIA6, PTGFRN, NUP54, FKBP4, WDR3, PCBD2, SS18, ADI1, PSAT1, PPP1CA, EXOSC5,
PDIA3, CDK4, AP1M1, RAP1GDS1, MPLKIP, GP6, DTYMK, CRAMP1, HNRNPUL1, PSMD2, NCBP2, SIAH1, PSMG1, SEPTIN10, NDST2, RNF20, MELK, FAM53C, AP1S3, KPNA3, GINS4, PTPN9, LRRC1, SMAD3, PRR5-ARHGAP8,
SLC39A11, DGCR8, NMT1, GMEB1, GTPBP2, MPC2, EIF2B5, MRPS35, MTHFD1, MVK, MIER1, C19orf12, LIN52, CYB561, HS6ST1, VPS72, KLHL25, ARL16, CDCA3, ASH1L, HMX2, INO80, MLLT11, ATG101, SNAP23,
DNAJB1, HIPK2, HSPA8, ATP11B, LAMA5, CENPO, BTBD7, GLI3, ARLN, MTCH1, MAPK14, PRICKLE1, IWS1, MYH10, JPT1, RYR1, WASHC2A, UBE2D2, TUBB4B, GABARAP, RIC8B, PDCD7, HDGFL3, MIEN1, ATXN2,
ENO1, TCEAL6, HOXC4, LTV1, NSMCE4A, CEP55, POU2F1, IMP4, MATR3, IL27RA, PTPN21, GNPTAB, OAT, UBE2Q1, UACA, SKA2, SHMT2, DDA1, DENND4B, CALB2, SLC25A44, MAGOHB, DGKH, HOXC11, PGM3,
NLRP4, ALDH9A1, UBOX5, MRPL38, CTNND1, SF3B5, UBE2H, RECK, ZDHHC4, ZIM3, EGLN2, AMPH, RPS20, FGFR1, SRSF6, ING4, MED13L, SFPQ, TWF1, IFNLR1, AHI1, GSE1, MAPK11, LUC7L3, BCL7B,
DIP2B, RPS6KB1, DENND5B, ORMDL3, CREBL2, GOLGA3, PSMC2, RHOA, CSK, ARPP19, BDH1, LSM1, ZCCHC3, RANBP17, ANAPC7, UXS1, PTGES2, SETD2, TSR1, CCDC25, SRPRB, DYNLL2, SSR1, SERPING1, ANKRD16,
NOTCH3, ZNRF1, UBXN1, HNRNPA1, SUN1, PPAN-P2RY11, NCOA4, PGRMC1, MRGBP, GDE1, TMEM37, ING5, PPP4R2, ZFP91, TXNDC12, C19orf73, IFT54, UBE2O, OTUB1, CIAPIN1, RNF4, ZNF33A, ANKRD17, DNAJC9, SPAG9,
MXD3, TPX2, MRPS11, SMCO4, GART, TMED1, PUS1, ZSCAN32, RAB3GAP1, PMAIP1, CDCA4, DUSP15, DCPS, UBE2Z, ZNF232, PSMC5, IFT38, ARL4A, CCNT1, HTRA2, DCAF16, RAD23B, GTF2H2, NPEPPS, TMEM101,
PSMC6, EHBP1, USP47, STAU2, C14orf132, SNX17, DDX50, PDCL, CCDC86, FAM171A2, ERV3-1, NONO, IPO4, ZNHIT6, LMTK1, POMT1, ACADVL, POFUT2, CUTC, NMNAT1, ODF2L, ASB1, TP73, ARF1, ACBD5,
LDHD, SLC7A2, ACOT1, PHYHD1, TRIM35, ISOC1, RFT1, EMC10, EEF1A2, CRADD, STRN, AJUBA, UBE2S, MTO1, TTF1, FGD1, DAAM2, CALCOCO2, NUDT19, MINDY1, HDDC2, EHMT2, ALDH7A1, EIF3E, ZC3H7A,
BTN3A2, DENND4A, KANSL1, SKP1, HDHD5, UBTF, EPM2AIP1, RNPEP, GALNT14, CALM1, USP5, MRM2, SETDB1, TMEM214, USP36, SCFD1, DNMT1, YKT6, HERC1, FANCF, GM2A, NFATC2, AGFG2, LPCAT1, SNW1,
WASHC3, FBXO31, GATC, TYW2, SSRP1, OSBPL3, SLC12A6, ATG12, TLR4, DDX6, PRKCA, CCDC102A, NCSTN, PAM16, SLC31A1, CENPT, RINT1, EPN2, DHX34, NAF1, IQCE, GPN2, CDK2AP2, IL31RA, OVOL2,
CHTF18, PIK3C2A, RTL6, GAR1, FAT1, SEPTIN8, KDM3A, LOXL4, BUD13, FGF11, TPRN, UBAP2, C9orf78, NSD3, PTN, ADGRB2, MAT2A, PITPNA, SRPK2, BCOR, MFAP1, MRS2, NELFE, MBD4, CNOT8,
DHX38, PSME3, PUM2, CENPL, CD9, PRKAG1, KLHDC10, DHDDS, PPFIBP1, CAMKK2, INTS7, CCDC57, FUT8, CCNB2, ZCCHC8, PICALM, TIPRL, DLG5, SSBP2, USP6NL, MRFAP1, MAEA, CEP72, SH3PXD2A, PDGFC,
MNT, SLC67A1, SLC35E3, EIF2S1, TIMP3, ZHX3, DOK5, YARS2, CS, SELENOF, COLEC12, RBM8A, PPM1G, ENAH, CHD3, CNNM3, EIF3J, SNX6, SRSF2, CSTF1, CORT, TMEM255B, KDM5B, CCDC69, RPF2,
COG5, NUP188, CDC27, RCCD1, APOBEC3B, TRAF5, LDHA, PODNL1, ZER1, KIF5C, SAFB, PROC, NELFB, MORN2, FADD, IQGAP1, GTF3C1, CD276, RAB11FIP3, MASTL, FZD4, GID8, MIA3, CHCHD3, CDC42BPA,
POLR1A, LAMTOR1, CDC7, AGO1, HSPB1, COQ3, DERL2, AK6, SIVA1, CAMTA1, CMAS, OGFOD3, SH3D19, CSNK1G1, DDX39A, PTGR1, DPYSL4, ZNF33B, MPHOSPH6, CUL7, DTNA, SLC2A4RG, BACH2, KIF20B, CCT6A,
TOR2A, FBXO25, SYMPK, ZC2HC1A, SGTA, ZFP62, HOXC9, SAFB2, TK1, NR2C2AP, TXNDC5, FGFR2, CPEB1, MSH6, UCKL1, FAM110B, PIGC, C14orf119, WIZ, PKMYT1, MRPS23, ST3GAL4, ALDH2, SEPTIN3, RIN2,
ELP3, CLSPN, ANKRD40, RAB36, ZNF528, TYW3, TMEM138, SSBP1, KRT80, NABP1, RAB27A, CALU, TOMM40L, WDR33, HIF1AN, SLC22A17, PIAS4, ZBED8L, DTX3, MYRF, CIAO2A, ZNF621, ACTR8, FTSJ1, MTAP,
PPP1R12C, CKAP4, RPRD1B, KRI1, RBFOX3, URB1, KDELR2, DNAJB6, RBPMS2, CAMSAP2, POLA2, GALNS, CCDC85C, MIB1, WDFY3, PIGL, LDOC1, RBM28, AFG3L2, SEPTIN7, UCK1, TASOR, KDSR, PLEKHA2, LONP1,
ZNF35, CTDSP2, HACD3, PPM1B, SLC7A6, ZNF337, TMEM106C, TPGS1, CCDC22, MYBL2, AHSA1, IGFBPL1, PTDSS1, TMED9, PTTG1IP, NFKB2, RPS29, PLRG1, NANOS1, FAH, CCT7, RYBP, ZNF608, TP53BP1, PGF,
ITGB2, TMED2, HNMT, SIK2, SLC35A1, ABL2, MED28, C1orf198, SNX9, UTP18, PPP4R3A, ZXDB, RTL8C, VPS8, STYXL1, THY1, CANT1, ZNF227, RP9, MFSD11, MYO1B, PRADC1, METTL8, CLASP1, CENPF,
ACO1, DUSP8, ZDHHC20, RBFA, CDK5R1, UPF3A, CDAN1, PIGT, PDP2, EXT2, ERCC8, TMEM115, DARS2, BEX2, ITGB1, ARAF, MRPS7, MLF2, UNC45A, HMGN3, HACL2, SUV39H1, THUMPD3, UBE2N, BANP,
LRP12, TMEM183A, ZMYM2, ZBTB43, THADA, UBA2, SMIM44, WDR91, ABHD17B, TUSC1, MSLN, PFKP, TMEM109, KRT10, VLDLR, DCAF7, HIPK1, TADA2A, RAPH1, CHORDC1, MIURF, JOSD2, GTF2B, ZFYVE27, TUBB6,
PPP1CC, HOXA11, ASPHD2, DOLK, SCARB1, POLR2J2, ZNF584, RPL36A, ANGPTL2, METTL5, SPPL3, POFUT1, APLP2, TFDP1, SFR1, THRAP3, DYNLT1, TRMT10C, PDZD4, SNX11, PRPF38B, ZCCHC10, LRRFIP2, DERA, ARL8B,
SGPL1, POLR1E, E2F2, PACRGL, HEATR3, ATP6V0C, ERAP1, CD36, YIPF2, DEPDC1B, RBM12B, GPR162, PRRT3, LFNG, EID1, EIF2B1, SF3A3, BOLA1, FLNC, PCMT1, SMAD4, RLIM, PBX1, BCL2L12, INPP5J,
SNPH, CTSA, TM2D1, AKR1B1, CD2AP, PHLDB2, TDRD3, TUFM, ARID1B, ZNF850, MEF2A, HNRNPK, ARHGAP17, HSP90B1, TULP3, CDC16, HEXA, GUCY1A2, SUOX, TMPRSS3, DGLUCY, DHRS4L2, DHX36, NCK2, TDRKH,
MAGEA8, PPARD, GLT8D1, TIMM21, NDUFC2-KCTD14, THAP3, TPRG1L, CSRNP2, PAQR8, CCDC74A, GLI1, PPP1R2, EDIL3, TMEM187, ENY2, PRPS1L1, DLC1, CNBD2, BOD1, ZSCAN22, GNAS, GXYLT1, AMBRA1, VPS11, SLC43A1,
CKAP5, SENP6, TRAPPC6B, PSD3, ADAMTS12, ITFG1, CCNE1, TRABD, MAP3K4, PTPN23, NSF, OTUD7B, FOXS1, AHNAK, GOSR1, NAA80, UGP2, CCT5, E2F8, WFDC3, MAP2K7, ZCCHC14, OS9, CPSF7, CRTAP,
RO60, SMTN, PPP1R15B, FAM107B, TUBGCP2, P3H2, OBSCN, WDR11, DEAF1, EDEM1, PCLAF, LSM7, PLCE1, REEP4, HADHA, MRAS, COL5A1, DNAJA4, RBM15, ATG4D, CKS1B, HNRNPF, CLTC, PBX3, RUBCN,
DHX8, CDC25A, RAB11FIP1, SGSM1, TMEM234, HNRNPAB, PHC1, TIMM8B, PRDM11, SFTPA2, SUFU, CSDE1, CAP1, CENPE, PELP1, VTA1, LRRC59, DIAPH1, DHX37, SLC43A2, PALLD, NUP210, OSBPL11, CNOT1, GDI2,
WDR48, POLR3GL, GTPBP3, VPS4A, LRFN3, LLGL1, COL1A1, FUT1, ILF3, BRK1, BATF3, DBI, TAGLN, AP2B1, CPLANE1, PITX1, FCHSD2, C8orf88, GTSE1, SNAPIN, POLR2D, CCDC127, LRRC42, ANO10, TRAPPC9,
DNASE2, MRPS34, MAGEA3, NR1D2, AKTIP, PLP2, SETD7, SUPT5H, SURF4, ZFHX3, SELENOI, NRGN, ANKRD13A, DDX41, DNAJA2, TRIM3, NLRP5, ZNF510, MED27, RMP64, IPO9, IFT140, TACC3, MAP3K6, DUT-AS1,
MICU1, RASSF2, GNPDA1, ZBTB9, UBXN7, CYB5A, RBM6, IER5, EXOC3, ATAD1, UMAD1, SLC12A2, N4BP2L2, MRPL19, TRPM4, MCM6, SP8, PLXNB1, PITHD1, AIF1L, TSPAN9, TUBB4A, NDC80, PANK4, CLCC1,
BUD23, CCNF, VAMP3, RAB32, TIMELESS, CDK5RAP2, NLE1, RTN4RL2, EMX2, YIPF4, CNPPD1, RPP38, MICAL3, TEX30, CASK, ZBTB39, COMMD9, ADCY9, TGM1, HYOU1, ARL4D, GMEB2, BCCIP, TPM4, OSGIN2,
AUP1, ZMYND19, FAM20C, SNX5, SYNE2, CCNY, PSMD4, BCL3, ARRB2, TPCN2, IRAK1BP1, SOX18, TAB3, MRPS18B, TVP23C-CDRT4, SMG9, AKR7A2, SNX22, DZIP1L
